Silenced gene: ZNF737
Species: Homo sapiens
Database: CM4AI KOLF21J CRISPRi Gene Perturbation Atlas, Harmonizome

Up-regulated genes (242):
TESPA1, CHADL, ADIPOQ, PTPN3, TMEM184A, ADAMTSL5, RPS21, SLC46A2, OR13A1, LRRC24, CLIP4, FOXN4, STMND1, GPRC5D, RPS6KA2, HPR, DYNAP, BYSL, GAL3ST2, FOXA2, CIMIP4, PLIN1, DNAJB7, GBA3, CORO6,
AQP7, LPO, F5, TMPRSS6, PI16, TEX13C, ATP5MGL, PNLIPRP1, ZSCAN5B, SLC30A5, OR7D2, GEMIN4, LY6G6C, PLA2G4E, KCNJ2, ILDR2, PGR, XKRX, PLAAT4, TNFRSF19, MINDY1, CCER2, SNCG, SLC22A7, PRSS38,
KIRREL1, COXFA4L3, NOD2, EBLN1, TRPV3, RUNX3, NUDT15, LGMN, MROH5, PNPLA2, SLC23A3, KCNN4, GPR150, FAM53B, CDH17, PAX9, ARHGAP20, C3orf49, GOLGA8O, SAMD5, AKR1C2, MRC1, DQX1, DAND5, WDR5B,
ADGB, BBS9, INPP5E, LDB3, DAO, AP5B1, LRRC43, ZNF79, CSNK2A1, MRPL53, RAD51AP2, NPAS4, COL22A1, NR5A2, F7, IGSF6, NUTM2F, CHRNB2, SLC45A2, ARMCX6, ARPP21, EIF2D, ABCG8, IL16, GGA1,
CD86, IKBIP, TBX15, CER1, SACK1A, PIK3IP1, ARHGAP32, ARGFX, SCARA5, ATP13A5, SC5D, ABCC11, TGM1, GOLGA8T, PRL, NMUR2, CD5L, UBE2O, ARL5A, MAGIX, LEFTY1, DHRS9, EMP1, ANAPC16, DOCK11,
DNAJC9, CYP3A43, GPC6, ACSM4, ASCL3, GCM1, SOAT2, MT3, CYP4B1, MAS1, ABCG5, CLCA1, CA5A, DTX3L, ZNF613, TREX2, VPS50, CTRC, LAPTM5, PIWIL1, PGBDF, HSPA4L, TDO2, SBSN, LTF,
NR1D2, CERS2, KLF1, CCND2, GFI1, GLRA3, PARVG, GC, C1orf105, AQP6, TUBB, TMIGD1, ACVRL1, PROZ, TLDC2, TUBA3D, C5orf46, MRGPRX3, GPR85, FGF7, MMEL1, HAPLN2, KCNA1, ZNF585B, FABP12,
HM13, TRADD, NME8, PIP4P2, CHCHD6, LMX1A, HRC, AKR7A3, TEX53, ZCCHC12, TBX20, TLE1, CALHM1, LYZL6, XRCC1, ATRN, YARS2, DCST1, FSIP1, SLCO2B1, DAP3, LOC124900192, DCAF4L2, TDRD9, SLC6A3,
ADGRD1, SRSF1, WDSUB1, OR14A16, TSLP, ROGDI, RERGL, RPL37, TMEM121, SPMAP2, ACTL8, ADAD2, PKP1, MAP3K19, TREH, DRD2, P2RX1, DCBLD1, ADH1B, UBE2U, MS4A15, SMDT1, NANOS2, BEAN1, HLA-DOA,
CIMIP7, POLD4, GATA4, IFIT1B, SDCCAG8, ST18, ARHGAP8, MOV10L1, DMXL2, CELA2A, NPC1L1, ITIH3, ZBED6, TLR7, TMEM71, SLC26A4, ACSL5
